# A549 RESMINOSTAT 10NM 24H

Organism: Homo sapiens
Source: Enrichr library Sciplex Drug Perturbation Signatures 2025
Set type: genes differentially expressed after treatment with a drug or compound
Resource: https://jaspar.elixir.no/

Up-regulated or higher (499):
ARHGEF28, MTCL1, DYRK1A, MTPN, PPDPF, COP1, NAB1, MARCHF6, PDLIM5, TNPO1, HSP90AA1, MPP3, RPS28, PTDSS1, ENO1, TNPO3, RFX3, EFTUD2, MBD5, CSNK1D, NQO1, UGGT1, TCF12, RAB15, RAPH1,
DIP2C, GCLM, RSPO3, SH3D19, RANBP17, KRT8, TMSB10, ATP5MC1, AKR1C3, PDZD8, PITPNM2, PON2, KIF1B, TTC17, UBE2R2, ATP5F1B, CKAP4, MAN2A1, ATP8B1, DHCR24, DCBLD2, SLIT3, DOCK7, PPP1R12A, GALNT15,
LDAH, RAD21, TEAD1, PSMC5, FIGN, SMARCA5, TCF3, RNF10, ARL8B, SFXN1, FNBP4, PSMC4, LDHA, HIVEP1, CCDC88A, RAD9A, BICC1, LARP4, RBFOX2, BCAP29, RAB3B, PPP6C, CALD1, EPCAM, PFDN1,
DENND1A, KIAA0753, SCYL1, ANKIB1, PHACTR4, PARD3B, CALM1, ACACA, GAPDH, EIF5B, MYOF, BICDL1, SQLE, ARHGEF12, MICU1, COX8A, SUCO, SLC29A2, RPL28, ZSWIM6, GEMIN5, DERA, PNO1, CLINT1, KATNBL1,
KDELR1, CHD9, IMMT, CSNK1G1, HMGCS1, GLB1, AKR1C1, NCKAP1, KRT81, SKAP2, MIS18BP1, MTMR2, HPCAL1, COG8, EXOC6B, SFSWAP, LPAR1, CD59, ADAM15, MORC4, SMARCE1, GRSF1, MARK3, TOB1, TCOF1,
COPB1, MCU, DDI2, CCT7, CACNG8, HDLBP, TAF13, GOLGB1, AP2A2, TACC2, TTC6, SNX29, DIS3, HLTF, ATRX, SRC, ANO10, KIF22, ANKRD26, PCNX1, FLII, SLC12A2, LRIF1, LRRC58, SPATS2L,
TSKU, SKIC3, PKP4, ACTG1, DHCR7, METTL15, BRCC3, LOC112694756, HNRNPC, FAT1, TKT, TAMM41, PABPC1, HLCS, MEF2A, HELLS, PLOD1, GALNT1, ARB2A, ATP13A3, PSMD11, MAVS, COMMD1, LYPLAL1, MYO1E,
REPS1, SAMD1, EIF3H, AKAP9, ACTR2, ATF7IP2, MBOAT2, ANXA1, IFFO2, LRP5, FRYL, PRKD3, AHNAK, UBL4A, VPS72, EP400, NEO1, FNBP1L, PKM, PTGS2, PTGES3, FLNA, WDR54, BRIP1, VPS29,
ALDH1A1, AKR1B10, RTN4RL2, SLC25A21, KMT2E, GNAS, CNTN1, IQCB1, NUSAP1, KNL1, IPO5, MGME1, METTL2A, DTYMK, ROCK2, EPB41L5, CHD1, SCAF11, TOP2A, DAG1, CCDC57, ARPC5, RBM41, BICD1, GULP1,
NAA50, MYPOP, PTBP2, SLC6A6, MROH1, USP25, HNRNPR, CPSF6, CEP170, SAMD8, DCP1A, HFE, SIK3, TSPAN14, VWA8, MLXIP, IL18, KDM5A, FANCC, GLI2, BLTP3B, RNF103-CHMP3, PFN1, MON1B, RNF38,
DNM1L, RABGAP1, SESN3, CLASP2, PLOD2, PTBP3, MYO1B, XRN1, UBASH3B, LDLR, HMGB1, MNT, SMIM44, ERO1B, IGF2BP1, BLTP2, AP3M1, HSP90AB1, MBOAT7, GTPBP8, GSTP1, CTNNA1, JARID2, YWHAB, MKI67,
STRN, ATXN10, DKK1, UBE2V2, RPS6KC1, SLK, YWHAZ, DAD1, ZC3HAV1, PIBF1, KDM2A, EMC10, RAB1A, FRMD5, AHCYL1, VASP, DNA2, ACTN4, CHD4, RASAL2, RPL10A, CTPS1, SRSF11, XRCC4, ITGB1,
ERC2, SEC62, AMBRA1, DSTN, BAZ1B, SFPQ, ITGB5, LUZP1, CALM2, DPY19L1, PBX1, PDE7B, CCND1, FBN2, NCAPD2, PAPOLA, DGKD, PALB2, NEDD4, MAP1B, KIF14, AKR1B1, BNC2, ROCK1, LASP1,
CD63, UBE2E2, RNF130, ZNF217, ZSCAN5A, NRIP1, ZFP36L1, MAGI3, TM9SF1, MAP7, SLC7A5, SAP30BP, GOLIM4, STAMBP, VGLL4, FARSB, DPP8, TNNT1, EPDR1, PM20D1, PSENEN, INPP4B, ARHGAP35, WARS1, PPP2R5E,
CD151, WWP2, TRAPPC9, KPNB1, SH3KBP1, WNT7B, PDGFD, RTN4, CBR4, HERPUD2, ATP2C1, PA2G4, IQGAP2, CEACAM6, UVRAG, PLXNB2, PIR, PSMB2, S100PBP, PCNX2, SPIDR, SNRPD2, ARHGAP18, KRIT1, PSMD3,
GORASP2, ZNF146, SACK1H, GRB2, SSH2, PSMA2, DHX57, VCL, MTHFD1L, MED14, RND3, TUT7, ASTN2, RDX, ZMYND8, GM2A, YWHAE, GPATCH2, IP6K2, EIF2S1, PPP1R14B, ATP1B1, MACF1, GTF2E2, ALDH3A1,
PSMD1, TPM2, KTN1, PTPN2, RNF216, MAGT1, SRPK2, TNFRSF1A, PGGT1B, PSMB7, ELOVL5, G2E3, TPM4, LRP10, ATXN7, ZNF407, CYREN, TUBB, PHGDH, PTMS, HECW1, MMS22L, STAM2, ZNF777, CINP,
STX8, NCOA3, TAF3, TCF20, DGKG, MEGF9, PRKAA1, PSMA7, TMX4, SAMD5, KRT18, VMP1, SLC1A5, IPO7, ZNF106, PRKCE, VPS54, AP2B1, CCT2, TMEM165, CNOT1, MRPL17, PARD3, STK35, PDS5A,
FADS2, ARF4, PDE4B, ZEB1, KPNA6, SNX14, SYT1, HNRNPUL2, S100A10, PCYOX1, DIXDC1, API5, ANKRD50, DIAPH1, SMARCC2, TRIM13, RSL1D1, OBSCN, TNIK, PAWR, SMARCA1, DGKH, CELF1, FMN1, BIN3,
GHITM, MUSK, C1QBP, PUM3, ACTN1, AUTS2, HSPA4, ASAP1, UBA2, AREG, CNDP2, APRT, NRCAM, PRRC2C, NR5A2, UACA, UIMC1, CUL3, CYP24A1, CLTC, UBE2J1, NT5C2, NUAK2, TPI1

Down-regulated or lower (500):
DSPP, CHEK1, NDUFV1, PAN3, KMT2A, RPL8, USO1, RPS12, EIF4G1, GRID1, RPS24, CDK6, FBXL5, CDKAL1, PIK3C2A, BUD23, PDXK, WDR82, HNRNPL, HECTD1, LAMB1, RIC8B, RBM33, STRBP, RNF213,
PLSCR4, KYNU, SPTBN1, AGAP1, LSM14A, ATP9A, EML4, AKT3, ITFG2, CTBP2, MPHOSPH9, N4BP2L2, NPAS2, SF3B3, LUC7L3, SREBF2, LRP8, SOAT1, GNG12, RERE, ASXL1, ACSL3, SLTM, FHIT, STK24,
NFATC2IP, LRRFIP1, ANKRD17, OXR1, TRAPPC8, DOCK4, DHX32, CAMK1D, RUSC2, ROBO1, EIF4G3, ATP6V1D, KLF5, THRAP3, PHC3, ZNF124, EPS15, SQSTM1, UBE2G1, FUT8, CHD3, TACC1, ARHGAP12, ANKAR, DCAKD,
CP, RECQL, RBM47, SESTD1, AFF4, PPP1R21, UQCC1, CLIP1, CD2AP, SPG11, SCAMP1, RPS21, CCAR1, SETD5, HIP1, RASA2, CEP290, TXN2, ATP5F1A, PSPH, GNB1, MRTFA, ARHGAP21, SDCCAG8, EML2,
CASK, THOC2, PHTF1, KRT7, CLU, CREB3L2, ABCC4, UBE2Z, GTSE1, STAG2, BCAP31, CAMK2D, DNAAF9, UBXN1, GPATCH8, ST7L, NFATC3, SLC20A2, CCNT2, POLK, POFUT3, TPCN1, APP, AVEN, CLDN2,
APLP2, CTDNEP1, RPS7, CACUL1, WWC1, PRKDC, SERPINB6, CANX, TOP3A, TNRC6A, PPIL4, CNTNAP3, SLC25A2, SUMF1, MLLT10, TOB2, LUC7L, HIPK2, BIRC6, PKN2, SRFBP1, MAPK1, SMARCC1, BASP1, NRG1,
NUP98, TP53BP1, CYP4F3, LMNB2, ATXN3, CCNT1, MUC13, ZNF292, JMJD1C, KDM5B, RPS5, KIF13A, MAST4, TANK, LAMA5, FAM219A, NR2C2, RPL37, ZFAND6, GEN1, RPL13A, IDE, MFSD6, RBMX, PHF21A,
TADA2A, CD44, MEIS2, SNRNP70, LAMP2, KANSL1, SEMA3C, ESYT1, SH3RF1, CDC42BPB, DENND4C, NINL, HDAC9, LARS1, NFIA, PDE4D, RBM6, NRDC, MSH3, CHKA, LAMC1, NFAT5, BDP1, RNF145, R3HDM1,
LGR4, NEDD4L, CACNA1D, CNOT4, CA12, P4HB, KIRREL3, ST6GAL2, EPC2, IPO11, GOLM2, LIMD1, VCP, LATS1, SLMAP, TBL1XR1, FAM168B, ARTN, ARL15, SEMA4B, RPS17, CACNA2D1, TXNRD1, FAM193B, COX7C,
BAG1, ABCC3, RNF43, PTP4A2, TFPI, DSG2, CTSD, GALNT10, PCDHB16, SLA2, FAM222B, PALLD, DENND5B, TRIM33, ADGRG6, OSMR, AP3D1, ARHGAP11B, PLD3, CDC27, TSC2, CAPZB, WIPF1, CPNE8, RBPMS,
ANP32B, TM9SF4, AUH, RHEB, LONP2, COA1, COL4A4, TGIF1, CADM1, IGSF11, MLPH, PUM1, FBXO28, CHORDC1, SPTLC2, BCAS3, TSPAN3, CST3, ADAM10, PARP4, SREK1, TNFAIP8, ARHGAP26, CCDC150, USP32,
RPL23A, MYLK, FUS, MAN1B1, TAOK3, BRAF, STK32B, CMTM4, NTRK3, RACK1, ETFA, AQR, MTUS1, ANO6, TMCO1, NTN4, EEIG1, RPS13, ZBTB20, SIN3A, ENAH, FER, ZFR, ECT2, ITGA6,
ATP2A2, STX17, NF1, RILPL1, JAK1, HOMER2, OSBPL10, FAM107B, RHPN2, ATOSA, USP53, TNRC6B, SFTPA2, AKAP13, MMP24, TC2N, SNRNP200, SIPA1L3, BMPR1B, MPHOSPH8, ARHGEF3, WDR44, ELAVL1, RPS16, ABTB2,
MUC5AC, NCEH1, VDAC1, PPP1CB, SMC4, EPS8, TOP1, CORO2A, OSBPL9, SETBP1, POTEF, MUC5B, TAF2, TRPM7, UNK, PDXDC1, CAPRIN1, AATF, RSF1, MRPL13, MTCH2, NBEAL1, ZMPSTE24, PTPN12, SNX1,
MCM9, TM4SF1, SCMH1, KIAA0319L, PHACTR2, CATSPERB, CEMIP2, CPNE4, LOC102724023, KIF21A, PDE10A, SRGAP1, SLC22A23, TBL1X, FGD6, JPT1, XIAP, SLC30A5, SERPINA2, DNMT3A, BTRC, DENND4A, NSMCE2, RPS3, ACLY,
RPL29, FAF2, FBXL18, DIAPH2, KLF12, LLGL2, DUSP4, SH3PXD2A, PTPN4, PACS1, ABCC2, TMEM120B, TP63, NOVA1, SUPT3H, FOXP1, LRPPRC, NDUFAF2, AKAP8, RPS27L, AP3B1, JADE1, PSME4, DHX34, ADAMTS10,
SLC7A11, SLC39A11, TPR, KMT5B, XPO1, CUL5, SBF2, KIF4A, ATE1, PLCB1, ZSWIM7, PTK2, SLC44A1, TASOR, WDHD1, DAPK1, GTF3C4, DOCK5, RBM39, POGZ, TMEM65, C5, RAP1B, DENND5A, PTPRJ,
SF1, CRIM1, FN1, NCOR1, ANKH, ELF2, SZRD1, IGF1R, PHLDB2, TRA2B, FOXK1, SLC12A6, CRYBG3, WWOX, POLR2A, TCF25, KIRREL1, IGF2BP3, GNAQ, PUS7, RPLP2, INTS2, PLAUR, GMDS, CYBA,
SPRED2, RFWD3, CYRIB, MAP2K4, PRPF38B, RPS8, TM4SF20, ANXA4, ABHD2, TCF7L2, JADE2, ENSA, ITFG1, SHTN1, CMSS1, RABAC1, PRPF40B, PAPPA, PLEC, SMURF2, SINHCAF, TP53, UTRN, IMMP2L, RANBP10,
ARIH2, DCAF6, PMEPA1, ZCCHC7, TMEM245, NKTR, SETDB1, LARP4B, SEC61A1, INTS1, CHSY1, PDCD4, EVA1C, KCTD1, MGST1, KHSRP, RPL23, GLE1, RBFOX3, ATXN1, LPGAT1, SMARCA2, ARID4B, ZMIZ1, SPAG9
